Set: BRD-A96799240_GR-109_MCF7_24.0_h_10.0_um
Species: Homo sapiens
Database: Harmonizome dataset LINCS L1000 CMAP Signatures of Differentially Expressed Genes for Small Molecules
Set type: small molecule perturbation
Association: gene-small molecule associations by differential expression of gene following small molecule perturbation
Measurement: gene expression by L1000 assay

Increased expression (59):
- FUT1 (fucosyltransferase 1 (H blood group))
- SQSTM1 (sequestosome 1)
- SKAP2 (src kinase associated phosphoprotein 2)
- RGS5 (regulator of G protein signaling 5)
- NDRG1 (N-myc downstream regulated 1)
- EFNB2 (ephrin B2)
- RGCC (regulator of cell cycle)
- XIST (X inactive specific transcript)
- LYPD1 (LY6/PLAUR domain containing 1)
- EPB41L3 (erythrocyte membrane protein band 4.1 like 3)
- TSC22D3 (TSC22 domain family member 3)
- WASF1 (WASP family member 1)
- EGFL6 (EGF like domain multiple 6)
- IGKC (immunoglobulin kappa constant)
- BHLHE41 (basic helix-loop-helix family member e41)
- SNAI2 (snail family transcriptional repressor 2)
- PRKCD (protein kinase C delta)
- LGALS3BP (galectin 3 binding protein)
- ATP1B1 (ATPase Na+/K+ transporting subunit beta 1)
- IGFBP3 (insulin like growth factor binding protein 3)
- NPTX2 (neuronal pentraxin 2)
- NID1 (nidogen 1)
- ALDH1A3 (aldehyde dehydrogenase 1 family member A3)
- MLEC (malectin)
- TNS1 (tensin 1)
- IGKV1-5 (immunoglobulin kappa variable 1-5)
- HOXA5 (homeobox A5)
- KDR (kinase insert domain receptor)
- PRSS23 (serine protease 23)
- A2M (alpha-2-macroglobulin)
- EPAS1 (endothelial PAS domain protein 1)
- LAMA3 (laminin subunit alpha 3)
- ZBED2 (zinc finger BED-type containing 2)
- DDIT4 (DNA damage inducible transcript 4)
- VWF (von Willebrand factor)
- DHRS3 (dehydrogenase/reductase 3)
- ADGRG2 (adhesion G protein-coupled receptor G2)
- KCTD12 (potassium channel tetramerization domain containing 12)
- IGHM (immunoglobulin heavy constant mu)
- PEG10 (paternally expressed 10)
- CXCL13 (C-X-C motif chemokine ligand 13)
- IGL (immunoglobulin lambda locus)
- POU2AF1 (POU class 2 homeobox associating factor 1)
- GNAS (GNAS complex locus)
- TRIB1 (tribbles pseudokinase 1)
- NR2F1 (nuclear receptor subfamily 2 group F member 1)
- PFKFB3 (6-phosphofructo-2-kinase/fructose-2,6-biphosphatase 3)
- MAGEA3 (MAGE family member A3)
- PCP4 (Purkinje cell protein 4)
- CPE (carboxypeptidase E)
- SPARCL1 (SPARC like 1)
- MME (membrane metalloendopeptidase)
- MGP (matrix Gla protein)
- STON1 (stonin 1)
- SERPING1 (serpin family G member 1)
- SORL1 (sortilin related receptor 1)
- KRT13 (keratin 13)
- CAMK2N1 (calcium/calmodulin dependent protein kinase II inhibitor 1)
- 1060P11.3

Decreased expression (63):
GALNT6 IFITM1 GATA3 TSPAN8 ID2 ESR1 TOX3 LAGE3 CLIC4 IFITM2 CRIP2 CDC25B PTP4A2 SCGB1D2 VAT1 RTN3 IFI44L MUC1 SLC4A4 TFF3 SLC26A2 EIF4B TSPAN4 LTF IFIT1
ALDH3B2 RPL38 LYPLA1 SCGB2A1 ADH5 RPL37A MANSC1 NPY SPDEF PKM CA12 DCPH1 EMP3 TFF1 YWHAE ANXA5 SCGB2A2 PDZK1 IRX5 NAT1 SEC22B DPYSL2 PGAM1 VAMP7 RPS11
ASRGL1 CORO1C ATP6V1G1 ASAH1 VBP1 EIF5A MUC5B EVL SLC2A3 UGCG PLEKHF2 DKK1 ALCAM
